# Omeprazole (sodium)_A549

Organism: Homo sapiens
Source: Harmonizome dataset Tahoe Therapeutics Tahoe 100M Perturbation Atlas
Set type: drug perturbation
Association: gene-drug perturbation associations by differential expression of gene following drug perturbation
Measurement: gene expression by RNA-seq

Omeprazole (sodium) perturbation in A549 cell line (Tahoe Therapeutics)

Increased expression (100):
PDE4D, EFNA5, PDE10A, SLC35F3, VCL, SMAD3, PITPNC1, ACTN4, SPTBN1, THSD4, EXT1, PDLIM5, ZSWIM6, EGFR, KCNMA1, ACTG1, KIRREL3, HERC4, TRIO, IGF1R, TPM1, SAMD4A, PALM2AKAP2, ABTB3, DCBLD2,
NAV2, MYO1E, EIF3A, HNRNPU, AHNAK2, MAML3, ERN1, PHLDB2, TM4SF1, MACF1, MICAL2, ARHGAP5, LAMC2, CAMTA1, AKAP13, GRB10, DOCK5, ALCAM, MKLN1, SIPA1L3, MSI2, OSMR, BZW1, CMIP, CRIM1,
GOLGB1, EXOC6B, BACE2, RIN2, LPP, RASA2, HSPA5, ALDH1A1, ZNF609, TFPI, ZBTB20, YWHAE, CALM2, DST, WDR43, HIVEP2, AGAP1, LARP4B, GOLGA3, TNS1, TNS3, INTS6, CD55, DENND4A, UBASH3B,
PTPRM, LOXL2, DAPK1, KANK1, ITGA2, CDK13, MBD5, ARIH1, TCF12, FGFR1, RPH3AL, DYNC1H1, CUX1, EHBP1, SFTPA2, ZC3H12C, FNIP1, IGFBP1, FLNA, PRELID2, ANXA4, NHS, RIMKLB, HMGA2, PRKCA

Decreased expression (100):
GAPDH, MT2A, SERPINE1, PABPC1, FTL, FTH1, MT1X, RPS6, RPS19, TMSB10, VIM, PFN1, TOP2A, RPLP1, PCBP2, HSP90B1, NAMPT, RPLP0, EIF4A1, HSP90AB1, MARCKS, UBA6, PTMA, RTN4, RPL19,
STAT1, GPRC5A, BASP1, RBPJ, LOC112694756, RPL12, RPS5, NAP1L1, USP3, KCTD9, TXNRD1, UBC, TNFRSF10D, RPS16, S100A6, NDRG1, COXFA4L3, PLOD2, HSPD1, LDHA, PNRC1, HMGA1, RPL18, RPS8, RPL23,
RPS23, TKT, VEZT, MYADM, TPI1, BTG1, RICTOR, UBR5, RB1CC1, AKR1C2, HILPDA, ERO1A, POLR2A, PTBP3, FOSL1, RPS13, PKM, NUCKS1, PERP, LGR4, PTPRJ, EREG, CCNL1, S100A10, VDAC1,
NR3C1, WDR45B, RPL32, RACK1, RPS14, SMC4, SLC25A5, CENPF, PHLDA1, SOD2, ENO1, AXL, RNF24, CALM1, IFI6, RPL9, CDCA2, AKR1B1, RPS11, RPS27L, ZFP36L1, TUBA1B, CA12, RPS12, ADM
